Organism: Homo sapiens
Source: Harmonizome dataset Carcinogenome Chemical Perturbation Carcinogenicity Signatures
Set type: small molecule perturbation
Association: gene-small molecule perturbation associations by differential expression of gene following small molecule perturbation
Measurement: gene expression by L1000 assay

Increased expression (31):
HSD17B11, NR3C1, ADO, PEX11A, CDC25B, TSKU, IDE, CADM1, DRAP1, SATB1, BRD9, TMEM222, AGR2, TLCD3A, FIS1, YBX3, MSRA, SNX11, TOM1, BLCAP, TRAP1, PNKP, DNM1, SLC1A4, AKT1,
TIAM1, TNFRSF1A, MLC1, MCOLN1, KCTD5, ACAA1

Decreased expression (27):
- MSMO1 (methylsterol monooxygenase 1)
- IARS2 (isoleucyl-tRNA synthetase 2, mitochondrial)
- C2CD5 (C2 calcium dependent domain containing 5)
- ISOC1 (isochorismatase domain containing 1)
- DNAJC15 (DnaJ heat shock protein family (Hsp40) member C15)
- HMGCR (3-hydroxy-3-methylglutaryl-CoA reductase)
- EXT1 (exostosin glycosyltransferase 1)
- DNAJB4 (DnaJ heat shock protein family (Hsp40) member B4)
- ERC2 (ELKS/RAB6-interacting/CAST family member 2)
- RCOR3 (REST corepressor 3)
- JMJD6 (jumonji domain containing 6, arginine demethylase and lysine hydroxylase)
- TES (testin LIM domain protein)
- THBS1 (thrombospondin 1)
- DIPK1A (divergent protein kinase domain 1A)
- ADA2 (adenosine deaminase 2)
- PTGER2 (prostaglandin E receptor 2)
- KPNA5 (karyopherin subunit alpha 5)
- INSIG1 (insulin induced gene 1)
- PRPSAP2 (phosphoribosyl pyrophosphate synthetase associated protein 2)
- LXN (latexin)
- NGRN (neugrin, neurite outgrowth associated)
- LPAR6 (lysophosphatidic acid receptor 6)
- ARFGEF1 (ARF guanine nucleotide exchange factor 1)
- TOPBP1 (DNA topoisomerase II binding protein 1)
- MAPK7 (mitogen-activated protein kinase 7)
- FOXH1 (forkhead box H1)
- GDF3 (growth differentiation factor 3)

Set: CRCGN016_MCF10A.TP53.M_24H:E11
phenyl-b-naphthylamine 33.49 um perturbation at 24 h in MCF10A.TP53.M (Carcinogenome)
